Organism: Homo sapiens
Source: Enrichr library LINCS L1000 Chem Pert
Set type: genes differentially expressed after treatment with a drug or compound
Resource: https://clue.io/

Up-regulated or higher (107):
- CMAS (cytidine monophosphate N-acetylneuraminic acid synthetase)
- PPP2R5D (protein phosphatase 2 regulatory subunit B'delta)
- SLC27A3 (solute carrier family 27 member 3)
- RGS9 (regulator of G protein signaling 9)
- WFDC8 (WAP four-disulfide core domain 8)
- NPRL2 (NPR2 like, GATOR1 complex subunit)
- PPFIBP2 (PPFIB scaffold protein 2)
- KDM4A (lysine demethylase 4A)
- CRELD2 (CRELD disulfide isomerase 2)
- GRID2 (glutamate ionotropic receptor delta type subunit 2)
- CRBN (cereblon)
- BBIP1 (BBSome interacting protein 1)
- MLEC (malectin)
- PRPF18 (pre-mRNA processing factor 18)
- CYP2W1 (cytochrome P450 family 2 subfamily W member 1)
- NRXN3 (neurexin 3)
- HUS1 (HUS1 checkpoint clamp component)
- TJAP1 (tight junction associated protein 1)
- MLNR (motilin receptor)
- PRX (periaxin)
- RFC5 (replication factor C subunit 5)
- IL16 (interleukin 16)
- USP15 (ubiquitin specific peptidase 15)
- ALG12 (ALG12 alpha-1,6-mannosyltransferase)
- MAP2K2 (mitogen-activated protein kinase kinase 2)
- MVB12B (multivesicular body subunit 12B)
- PPP1CA (protein phosphatase 1 catalytic subunit alpha)
- HMOX1 (heme oxygenase 1)
- CCKAR (cholecystokinin A receptor)
- PTK2B (protein tyrosine kinase 2 beta)
- MT1G (metallothionein 1G)
- CXCR5 (C-X-C motif chemokine receptor 5)
- CUL9 (cullin 9)
- PLSCR2 (phospholipid scramblase 2)
- PRPF4 (pre-mRNA splicing tri-snRNP complex factor PRPF4)
- COIL (coilin)
- INPP5D (inositol polyphosphate-5-phosphatase D)
- ULK2 (unc-51 like autophagy activating kinase 2)
- CPD (carboxypeptidase D)
- LDLRAP1 (low density lipoprotein receptor adaptor protein 1)
- ADH5 (alcohol dehydrogenase 5 (class III), chi polypeptide)
- TBC1D1 (TBC1 domain family member 1)
- IGHMBP2 (immunoglobulin mu DNA binding protein 2)
- FOXM1 (forkhead box M1)
- CDHR1 (cadherin related family member 1)
- MTMR7 (myotubularin related protein 7)
- IGF1R (insulin like growth factor 1 receptor)
- ACSF2 (acyl-CoA synthetase family member 2)
- CTRB2 (chymotrypsinogen B2)
- PLCE1 (phospholipase C epsilon 1)
- KCNK5 (potassium two pore domain channel subfamily K member 5)
- PPARG (peroxisome proliferator activated receptor gamma)
- NBR1 (NBR1 autophagy cargo receptor)
- NPHP4 (nephrocystin 4)
- NEMP1 (nuclear envelope integral membrane protein 1)
- ZWINT (ZW10 interacting kinetochore protein)
- ITSN1 (intersectin 1)
- HSPA1L (heat shock protein family A (Hsp70) member 1 like)
- CYP2E1 (cytochrome P450 family 2 subfamily E member 1)
- GPATCH8 (G-patch domain containing 8)
- DNM1L (dynamin 1L)
- CBLL1 (Cbl proto-oncogene like 1)
- ABCA6 (ATP binding cassette subfamily A member 6)
- NR3C1 (nuclear receptor subfamily 3 group C member 1)
- TXNRD1 (thioredoxin reductase 1)
- ACD (ACD shelterin complex subunit and telomerase recruitment factor)
- CACNA1G (calcium voltage-gated channel subunit alpha1 G)
- SYNRG (synergin gamma)
- ZNF440 (zinc finger protein 440)
- LSM14A (LSM14A mRNA processing body assembly factor)
- AURKA (aurora kinase A)
- ACTG1 (actin gamma 1)
- INF2 (inverted formin 2)
- HSD17B11 (hydroxysteroid 17-beta dehydrogenase 11)
- TNFAIP8 (TNF alpha induced protein 8)
- PPP3R1 (protein phosphatase 3 regulatory subunit B, alpha)
- CCL25 (C-C motif chemokine ligand 25)
- ALDH3A2 (aldehyde dehydrogenase 3 family member A2)
- AKAP5 (A-kinase anchoring protein 5)
- ACTL7A (actin like 7A)
- DNMT1 (DNA methyltransferase 1)
- MEIS3P1 (Meis homeobox 3 pseudogene 1)
- UBQLN2 (ubiquilin 2)
- NPTN (neuroplastin)
- MPZL1 (myelin protein zero like 1)
- TCP11L1 (t-complex 11 like 1)
- PAX4 (paired box 4)
- SLC29A1 (solute carrier family 29 member 1 (Augustine blood group))
- TLE4 (TLE family member 4, transcriptional corepressor)
- IDUA (alpha-L-iduronidase)
- BIRC3 (baculoviral IAP repeat containing 3)
- ARID4B (AT-rich interaction domain 4B)
- PUF60 (poly(U) binding splicing factor 60)
- NR0B2 (nuclear receptor subfamily 0 group B member 2)
- L1CAM (L1 cell adhesion molecule)
- ECPAS (Ecm29 proteasome adaptor and scaffold)
- ALOX5AP (arachidonate 5-lipoxygenase activating protein)
- CEP76 (centrosomal protein 76)
- NCR3 (natural cytotoxicity triggering receptor 3)
- MARS1 (methionyl-tRNA synthetase 1)
- MPP3 (MAGUK p55 scaffold protein 3)
- PCNA (proliferating cell nuclear antigen)
- PHKA1 (phosphorylase kinase regulatory subunit alpha 1)
- AASS (aminoadipate-semialdehyde synthase)
- ALDH1L1 (aldehyde dehydrogenase 1 family member L1)
- BHLHE40 (basic helix-loop-helix family member e40)
- NR0B1 (nuclear receptor subfamily 0 group B member 1)

Down-regulated or lower (111):
- GNAS (GNAS complex locus)
- ANGPTL2 (angiopoietin like 2)
- CES3 (carboxylesterase 3)
- SACK1E (scaffolding CK1 anchoring protein E)
- CSH1 (chorionic somatomammotropin hormone 1)
- ADAM3A (ADAM metallopeptidase domain 3A (pseudogene))
- PTPRC (protein tyrosine phosphatase receptor type C)
- CIB2 (calcium and integrin binding family member 2)
- DOT1L (DOT1 like histone lysine methyltransferase)
- DDX19A (DEAD-box helicase 19A)
- MAPKAPK5 (MAPK activated protein kinase 5)
- ZNF586 (zinc finger protein 586)
- DRD1 (dopamine receptor D1)
- GUCY1A2 (guanylate cyclase 1 soluble subunit alpha 2)
- FXR1 (FMR1 autosomal homolog 1)
- CDK2 (cyclin dependent kinase 2)
- EED (embryonic ectoderm development)
- GPX7 (glutathione peroxidase 7)
- AKR1C1 (aldo-keto reductase family 1 member C1)
- ANXA11 (annexin A11)
- CPD (carboxypeptidase D)
- EIF4EBP1 (eukaryotic translation initiation factor 4E binding protein 1)
- CNTLN (centlein)
- DNAH3 (dynein axonemal heavy chain 3)
- CASP3 (caspase 3)
- ABCD1 (ATP binding cassette subfamily D member 1)
- BEND5 (BEN domain containing 5)
- H2BC5 (H2B clustered histone 5)
- CASP10 (caspase 10)
- FGFR2 (fibroblast growth factor receptor 2)
- ANXA2 (annexin A2)
- ALAD (aminolevulinate dehydratase)
- DSCR4 (Down syndrome critical region 4)
- ABLIM1 (actin binding LIM protein 1)
- CNOT4 (CCR4-NOT transcription complex subunit 4)
- PSME2 (proteasome activator subunit 2)
- CAPRIN1 (cell cycle associated protein 1)
- CCL5 (C-C motif chemokine ligand 5)
- DDX27 (DEAD-box helicase 27)
- CACNB1 (calcium voltage-gated channel auxiliary subunit beta 1)
- STAT5B (signal transducer and activator of transcription 5B)
- FMO2 (flavin containing dimethylaniline monoxygenase 2)
- DNAJC9 (DnaJ heat shock protein family (Hsp40) member C9)
- RALA (RAS like proto-oncogene A)
- PIN1 (peptidylprolyl cis/trans isomerase, NIMA-interacting 1)
- BAHD1 (bromo adjacent homology domain containing 1)
- CD7 (CD7 molecule)
- ESRRA (estrogen related receptor alpha)
- TOR1A (torsin family 1 member A)
- LYN (LYN proto-oncogene, Src family tyrosine kinase)
- EID1 (EP300 interacting inhibitor of differentiation 1)
- CD86 (CD86 molecule)
- DUSP3 (dual specificity phosphatase 3)
- ASB1 (ankyrin repeat and SOCS box containing 1)
- KIFBP (kinesin family binding protein)
- LSR (lipolysis stimulated lipoprotein receptor)
- CHD3 (chromodomain helicase DNA binding protein 3)
- ADGRB3 (adhesion G protein-coupled receptor B3)
- PAK4 (p21 (RAC1) activated kinase 4)
- BRF1 (BRF1 general transcription factor IIIB subunit)
- TSR3 (TSR3 ribosome maturation factor)
- ATP9A (ATPase phospholipid transporting 9A)
- CA12 (carbonic anhydrase 12)
- GRIN2C (glutamate ionotropic receptor NMDA type subunit 2C)
- GNAI3 (G protein subunit alpha i3)
- ACRV1 (acrosomal vesicle protein 1)
- C6orf62 (chromosome 6 open reading frame 62)
- HADHB (hydroxyacyl-CoA dehydrogenase trifunctional multienzyme complex subunit beta)
- LMTK1 (lemur tail kinase 1)
- BABAM2 (BRISC and BRCA1 A complex member 2)
- CYP1A1 (cytochrome P450 family 1 subfamily A member 1)
- CXCR3 (C-X-C motif chemokine receptor 3)
- AMD1 (adenosylmethionine decarboxylase 1)
- CLSTN1 (calsyntenin 1)
- DYNLL1 (dynein light chain LC8-type 1)
- DCAKD (dephospho-CoA kinase domain containing)
- CYFIP1 (cytoplasmic FMR1 interacting protein 1)
- ZC2HC1C (zinc finger C2HC-type containing 1C)
- HCG4 (HLA complex group 4)
- PIERCE1 (piercer of microtubule wall 1)
- ADGRB1 (adhesion G protein-coupled receptor B1)
- FBRS (fibrosin)
- DTX3 (deltex E3 ubiquitin ligase 3)
- RETREG2 (reticulophagy regulator family member 2)
- FN1 (fibronectin 1)
- WIPF2 (WAS/WASL interacting protein family member 2)
- DNAJA2 (DnaJ heat shock protein family (Hsp40) member A2)
- TIMM17B (translocase of inner mitochondrial membrane 17B)
- ST3GAL5 (ST3 beta-galactoside alpha-2,3-sialyltransferase 5)
- RAB27A (RAB27A, member RAS oncogene family)
- FZD7 (frizzled class receptor 7)
- JMJD6 (jumonji domain containing 6, arginine demethylase and lysine hydroxylase)
- TGFBR2 (transforming growth factor beta receptor 2)
- NOP14-AS1 (NOP14 antisense RNA 1)
- KIF14 (kinesin family member 14)
- EVA1B (eva-1 homolog B)
- FBXW4P1 (F-box and WD repeat domain containing 4 pseudogene 1)
- ATP6V1D (ATPase H+ transporting V1 subunit D)
- AHCYL2 (adenosylhomocysteinase like 2)
- LAGE3 (L antigen family member 3)
- PRB1 (proline rich protein BstNI subfamily 1)
- CAPNS1 (calpain small subunit 1)
- EEF1G (eukaryotic translation elongation factor 1 gamma)
- DEGS1 (delta 4-desaturase, sphingolipid 1)
- GRK5 (G protein-coupled receptor kinase 5)
- GFI1B (growth factor independent 1B transcriptional repressor)
- AFM (afamin)
- ARL1 (ARF like GTPase 1)
- ADRB2 (adrenoceptor beta 2)
- GTF3C2 (general transcription factor IIIC subunit 2)
- HADHA (hydroxyacyl-CoA dehydrogenase trifunctional multienzyme complex subunit alpha)

Gene list: CPD001 MCF7 24H-ivermectin-10.0
